BE-54-BG59_10uM
Homo sapiens, Harmonizome dataset NIBR DRUG-seq U2OS MoA Box Gene Expression Profiles

Dose=10uM, Sgc0946, Dot1L inhibitor targeting DOT1L (Novartis, 56962337)

Link: https://pubchem.ncbi.nlm.nih.gov/compound/56962337
Set type: drug perturbation
Association: gene-drug perturbation associations by differential expression of gene following drug perturbation
Measurement: gene expression by RNA-seq

Increased expression (34):
ERG28, SCD, FDFT1, SERF2, TNNI3, CRYAB, DHCR7, HDAC5, SH3D19, RPL18A, KRT17, GUK1, TMSB10, MVD, TMEM258, FADS2, QPRT, ZNHIT1, APOBEC3B, RHOC, TMEM219, ATP6V0B, AP1M2, LAMTOR4, RPS19,
RPLP2, LOC112694756, GAPDH, PGK1, HSPB1, DDIT4, C12orf57, RPL13A, GPAA1

Decreased expression (3):
COTL1, DNAJC5, USP4
